Organism: Homo sapiens
Source: Harmonizome dataset CMAP Signatures of Differentially Expressed Genes for Small Molecules
Set type: small molecule perturbation
Association: gene-small molecule associations by differential expression of gene following small molecule perturbation
Measurement: gene expression by microarray

Increased expression (100):
- ADAM22 (ADAM metallopeptidase domain 22)
- ADGRG2 (adhesion G protein-coupled receptor G2)
- AHI1 (Abelson helper integration site 1)
- APP (amyloid beta precursor protein)
- APPBP2 (amyloid beta precursor protein binding protein 2)
- ARSB (arylsulfatase B)
- ARVCF (ARVCF delta catenin family member)
- BMP4 (bone morphogenetic protein 4)
- BMP6 (bone morphogenetic protein 6)
- BPGM (bisphosphoglycerate mutase)
- BTBD8 (BTB domain containing 8)
- C14orf93 (chromosome 14 open reading frame 93)
- C1orf105 (chromosome 1 open reading frame 105)
- CACNG1 (calcium voltage-gated channel auxiliary subunit gamma 1)
- CAMKMT (calmodulin-lysine N-methyltransferase)
- CD34 (CD34 molecule)
- CDK6 (cyclin dependent kinase 6)
- CFAP68 (cilia and flagella associated protein 68)
- CIRSR (corepressor of RBPJ and splicing regulator)
- COL5A1 (collagen type V alpha 1 chain)
- CRABP1 (cellular retinoic acid binding protein 1)
- CROCC (ciliary rootlet coiled-coil, rootletin)
- CRYBG2 (crystallin beta-gamma domain containing 2)
- CUL4B (cullin 4B)
- DGAT1 (diacylglycerol O-acyltransferase 1)
- DLC1 (DLC1 Rho GTPase activating protein)
- DMTN (dematin actin binding protein)
- EHMT1 (euchromatic histone lysine methyltransferase 1)
- ELSPBP1 (epididymal sperm binding protein 1)
- ENO2 (enolase 2)
- EPM2A (EPM2A glucan phosphatase, laforin)
- EPOR (erythropoietin receptor)
- ETS2 (ETS proto-oncogene 2, transcription factor)
- FAS (Fas cell surface death receptor)
- FUT4 (fucosyltransferase 4)
- GARRE1 (granule associated Rac and RHOG effector 1)
- GK (glycerol kinase)
- GLG1 (golgi glycoprotein 1)
- GMEB1 (glucocorticoid modulatory element binding protein 1)
- GSTP1 (glutathione S-transferase pi 1)
- HOMER3 (homer scaffold protein 3)
- IL11 (interleukin 11)
- IL27RA (interleukin 27 receptor subunit alpha)
- IL5RA (interleukin 5 receptor subunit alpha)
- INCENP (inner centromere protein)
- ITPKB (inositol-trisphosphate 3-kinase B)
- KLHL22 (kelch like family member 22)
- KRT17 (keratin 17)
- LPIN2 (lipin 2)
- LYL1 (LYL1 basic helix-loop-helix family member)
- MALT1 (MALT1 paracaspase)
- MAP4 (microtubule associated protein 4)
- MAST4 (microtubule associated serine/threonine kinase family member 4)
- MBNL2 (muscleblind like splicing regulator 2)
- MXD3 (MAX dimerization protein 3)
- MYL4 (myosin light chain 4)
- NEUROD4 (neuronal differentiation 4)
- NOP14-AS1 (NOP14 antisense RNA 1)
- PDE6B (phosphodiesterase 6B)
- PDE8B (phosphodiesterase 8B)
- PDLIM7 (PDZ and LIM domain 7)
- PHC1 (polyhomeotic homolog 1)
- PLCB1 (phospholipase C beta 1)
- PLEKHG6 (pleckstrin homology and RhoGEF domain containing G6)
- PLK3 (polo like kinase 3)
- PLK4 (polo like kinase 4)
- PMS2P3 (PMS1 homolog 2, mismatch repair system component pseudogene 3)
- POU2F2 (POU class 2 homeobox 2)
- PPP2R3A (protein phosphatase 2 regulatory subunit B''alpha)
- PRSS53 (serine protease 53)
- RAB6B (RAB6B, member RAS oncogene family)
- REL (REL proto-oncogene, NF-kB subunit)
- RER1 (retention in endoplasmic reticulum sorting receptor 1)
- REST (RE1 silencing transcription factor)
- RNASEL (ribonuclease L)
- RNF24 (ring finger protein 24)
- SFXN3 (sideroflexin 3)
- SH2D3A (SH2 domain containing 3A)
- SLC15A2 (solute carrier family 15 member 2)
- SLC35D1 (solute carrier family 35 member D1)
- SLPI (secretory leukocyte peptidase inhibitor)
- SMC4 (structural maintenance of chromosomes 4)
- SMTN (smoothelin)
- SP1 (Sp1 transcription factor)
- SRPX (sushi repeat containing protein X-linked)
- STAG3L4 (STAG3 cohesin complex component like 4 (pseudogene))
- STIM1 (stromal interaction molecule 1)
- TADA3 (transcriptional adaptor 3)
- TBX5 (T-box transcription factor 5)
- TLE1 (TLE family member 1, transcriptional corepressor)
- TRBC1 (T cell receptor beta constant 1)
- TSPAN9 (tetraspanin 9)
- USP34 (ubiquitin specific peptidase 34)
- UTP14A (UTP14A small subunit processome component)
- UTP18 (UTP18 small subunit processome component)
- VIPR2 (vasoactive intestinal peptide receptor 2)
- WSB1 (WD repeat and SOCS box containing 1)
- ZBTB48 (zinc finger and BTB domain containing 48)
- ZNF277 (zinc finger protein 277)
- ZNF286A (zinc finger protein 286A)

Decreased expression (99):
ACIN1 ACTL8 AEN ALG12 ARHGAP10 ARHGEF5 ASAP1 ASB9 BBS7 BMP15 C10orf88 CALCOCO1 CAPN15 CEP72 CHST11 CNR2 CYP26A1 DDX54 DNM1 DSCAM ECHDC2 EHHADH EIF4ENIF1 ELOVL4 ERN2
ETAA1 EVPL F8 FPGS FUZ GAREM1 GATB GID4 GLS2 GNA12 HIRA HLA-DRB1 HSD17B1 IGSF1 IL2 INPP5E IRF2 KCNS3 KDM5C KIAA0894 LNPEP LRP5 MITF NCBP3 NKAIN1
NUDT3 OSGEPL1 PACS1 PARPBP PDE12 PIGL POLR3D POMT2 PRRG1 PYCR3 PYGB RAB11FIP5 RCOR3 RECQL4 ROBO1 RPAP1 RPL23AP7 SEC61A2 SECTM1 SH2B3 SH2D4A SLC35C1 SLC68A1 SND1-IT1 SNHG3
SOX3 STARD5 STEAP3 STXBP2 TEAD3 THNSL1 THRAP3 TIMM50 TUBGCP5 TXLNG UAP1L1 UBXN6 USP36 WDCP WDR19 WLS ZNF141 ZNF219 ZNF271P ZNF280D ZNF442 ZNF623 ZNF668 ZNF767P

Gene list: cefuroxime-6261
